# CPC006 CL34 6H-parthenolide-20.0

Organism: Homo sapiens
Source: Enrichr library LINCS L1000 Chem Pert
Set type: genes differentially expressed after treatment with a drug or compound
Resource: https://clue.io/

Up-regulated or higher (127):
- ABCB6 (ATP binding cassette subfamily B member 6 (LAN blood group))
- ABHD2 (abhydrolase domain containing 2, acylglycerol lipase)
- ACTG1 (actin gamma 1)
- ADAM17 (ADAM metallopeptidase domain 17)
- ADCK2 (aarF domain containing kinase 2)
- ADH5 (alcohol dehydrogenase 5 (class III), chi polypeptide)
- ADRB3 (adrenoceptor beta 3)
- AFF1 (ALF transcription elongation factor 1)
- AKAP8L (A-kinase anchoring protein 8 like)
- AKR1B1 (aldo-keto reductase family 1 member B)
- ALDOB (aldolase, fructose-bisphosphate B)
- ALOX5AP (arachidonate 5-lipoxygenase activating protein)
- AMT (aminomethyltransferase)
- AMZ2 (archaelysin family metallopeptidase 2)
- ANKRA2 (ankyrin repeat family A member 2)
- ANKRD12 (ankyrin repeat domain 12)
- AP1M2 (adaptor related protein complex 1 subunit mu 2)
- AP2S1 (adaptor related protein complex 2 subunit sigma 1)
- APEH (acylaminoacyl-peptide hydrolase)
- APPBP2 (amyloid beta precursor protein binding protein 2)
- AQP1 (aquaporin 1 (Colton blood group))
- ARHGAP25 (Rho GTPase activating protein 25)
- ARHGAP28 (Rho GTPase activating protein 28)
- ARID4B (AT-rich interaction domain 4B)
- ARRB2 (arrestin beta 2)
- ART1 (ADP-ribosyltransferase 1)
- ASB4 (ankyrin repeat and SOCS box containing 4)
- ASRGL1 (asparaginase and isoaspartyl peptidase 1)
- ASXL2 (ASXL transcriptional regulator 2)
- ATP11A (ATPase phospholipid transporting 11A)
- ATP13A1 (ATPase 13A1)
- ATP5F1D (ATP synthase F1 subunit delta)
- ATP6V1C1 (ATPase H+ transporting V1 subunit C1)
- AZGP1P1 (AZGP1 pseudogene 1)
- B3GALT1 (beta-1,3-galactosyltransferase 1)
- BAG4 (BAG cochaperone 4)
- BHMT (betaine--homocysteine S-methyltransferase)
- C11ORF48
- C11orf71 (chromosome 11 open reading frame 71)
- C1QB (complement C1q B chain)
- C5 (complement C5)
- C6orf62 (chromosome 6 open reading frame 62)
- CAPZA2 (capping actin protein of muscle Z-line subunit alpha 2)
- CARMIL1 (capping protein regulator and myosin 1 linker 1)
- CAT (catalase)
- CAV2 (caveolin 2)
- CCDC25 (coiled-coil domain containing 25)
- CCDC59 (coiled-coil domain containing 59)
- CCR9 (C-C motif chemokine receptor 9)
- CD33 (CD33 molecule)
- CD44 (CD44 molecule (IN blood group))
- CD81 (CD81 molecule)
- CD86 (CD86 molecule)
- CDC40 (cell division cycle 40)
- CDHR1 (cadherin related family member 1)
- CENPM (centromere protein M)
- CHMP1B (charged multivesicular body protein 1B)
- CHRNA3 (cholinergic receptor nicotinic alpha 3 subunit)
- CLN3 (CLN3 lysosomal/endosomal transmembrane protein, battenin)
- CNPPD1 (cyclin Pas1/PHO80 domain containing 1)
- CNPY2 (canopy FGF signaling regulator 2)
- COPZ2 (coat protein complex I subunit zeta 2)
- CTBP1 (C-terminal binding protein 1)
- CXCR6 (C-X-C motif chemokine receptor 6)
- DCC (DCC netrin 1 receptor)
- DHRS9 (dehydrogenase/reductase 9)
- DIAPH2-AS1 (DIAPH2 antisense RNA 1)
- DICER1 (dicer 1, ribonuclease III)
- DLEC1 (DLEC1 cilia and flagella associated protein)
- DNAJC4 (DnaJ heat shock protein family (Hsp40) member C4)
- DNASE1L1 (deoxyribonuclease 1 like 1)
- DOCK6 (dedicator of cytokinesis 6)
- DPYD (dihydropyrimidine dehydrogenase)
- DPYSL3 (dihydropyrimidinase like 3)
- DSG2 (desmoglein 2)
- EDEM3 (ER degradation enhancing alpha-mannosidase like protein 3)
- EP300 (EP300 lysine acetyltransferase)
- ERLIN1 (ER lipid raft associated 1)
- FAM149B1 (family with sequence similarity 149 member B1)
- FGF5 (fibroblast growth factor 5)
- GAS2 (growth arrest specific 2)
- GINS2 (GINS complex subunit 2)
- GNAI3 (G protein subunit alpha i3)
- HADHA (hydroxyacyl-CoA dehydrogenase trifunctional multienzyme complex subunit alpha)
- HEBP1 (heme binding protein 1)
- HEMK1 (HemK methyltransferase 1, mitochondrial release factors N(5)-glutamine)
- HHEX (hematopoietically expressed homeobox)
- HLF (HLF transcription factor, PAR bZIP family member)
- HLTF (helicase like transcription factor)
- HNF4G (hepatocyte nuclear factor 4 gamma)
- HNRNPH2 (heterogeneous nuclear ribonucleoprotein H2)
- HSP90B1 (heat shock protein 90 beta family member 1)
- IGHM (immunoglobulin heavy constant mu)
- INTS3 (integrator complex subunit 3)
- JPT2 (Jupiter microtubule associated homolog 2)
- KIF5C (kinesin family member 5C)
- KLHL21 (kelch like family member 21)
- LAP3 (leucine aminopeptidase 3)
- LOXL1 (lysyl oxidase like 1)
- LYRM1 (LYR motif containing 1)
- MMP1 (matrix metallopeptidase 1)
- MYO1F (myosin IF)
- NPRL2 (NPR2 like, GATOR1 complex subunit)
- OR2W1 (olfactory receptor family 2 subfamily W member 1)
- PAPPA2 (pappalysin 2)
- PHGDH (phosphoglycerate dehydrogenase)
- PKP3 (plakophilin 3)
- PLEKHH3 (pleckstrin homology, MyTH4 and FERM domain containing H3)
- PLXNA1 (plexin A1)
- PRCP (prolylcarboxypeptidase)
- PSMC6 (proteasome 26S subunit, ATPase 6)
- PSMD9 (proteasome 26S subunit, non-ATPase 9)
- PTGES (prostaglandin E synthase)
- PTK2B (protein tyrosine kinase 2 beta)
- REG1CP (regenerating family member 1 gamma, pseudogene)
- RRP12 (ribosomal RNA processing 12 homolog)
- SH3BP5 (SH3 domain binding protein 5)
- SLC37A4 (solute carrier family 37 member 4)
- SYK (spleen associated tyrosine kinase)
- SYNGR3 (synaptogyrin 3)
- SZRD1 (SUZ RNA binding domain containing 1)
- TCERG1 (transcription elongation regulator 1)
- TERF2IP (TERF2 interacting protein)
- TFAP2A (transcription factor AP-2 alpha)
- TMEM258 (transmembrane protein 258)
- UTP14A (UTP14A small subunit processome component)
- ZNF586 (zinc finger protein 586)

Down-regulated or lower (51):
ADAMTS7 ADGRG1 ALG8 ANGPT2 AP3S2 APOC4 ASGR2 ASS1 ATP2B3 AUP1 B4GALT7 BFSP1 BLTP2 BLVRA BZW1 CALU CCDC30 CD320 CLCNKB COPB2 COPS7B COPS8 DCAF8 DENND3 DPT
DUSP3 ELK1 ETF1 EYA2 FERMT2 FZR1 GABBR2 GYS1 H2BC8 ID2 ITGA7 JADE2 KCND2 LMX1B LOC100508797 LRRC15 NALF2 OXA1L PCM1 PPP1CA PRMT8 SMNDC1 STAT5B ZNF10 ZNF821
ZNF83
